Set: BRD-K02708799_GSK-1059615_HT29_24_h_10_um
Species: Homo sapiens
Database: Harmonizome dataset LINCS L1000 CMAP Signatures of Differentially Expressed Genes for Small Molecules
Set type: small molecule perturbation
Association: gene-small molecule associations by differential expression of gene following small molecule perturbation
Measurement: gene expression by L1000 assay

Increased expression (288):
1060P11.3, ABCC3, ABCG1, ACSM3, ADAMTS5, ADGRF5, AGR2, AHR, AKR1C2, AKR1C3, ANKRD10, ANKRD36B, ANXA4, APOD, ARMCX1, ASAP2, ASMTL, ASS1, ATP9A, ATRX, BAG6, BASP1, BCAS1, BEX1, BHLHE41,
BTG1, BTG2, C14orf132, C1RL, CAPG, CASP7, CBS, CCL8, CCNG2, CCNL2, CCPG1, CD24, CD44, CD55, CD74, CDH17, CDK19, CDKN1C, CEACAM5, CELF2, CFB, CFTR, CHAC1, CITED2, CLCA1,
COG7, COL9A2, CP, CPT1A, CRISP3, CST1, CST3, CTNND1, CTSA, CTSB, CTSE, CTSH, CYBA, CYFIP2, DAPK1, DDX17, DEPP1, DEPTOR, DIAPH2, DLK1, DNAJB2, DST, DYNLRB1, EFNA1, ENO2,
ERBB2, ERBB3, ETV1, EZR, F13A1, FAM114A1, FBLN1, FCGBP, FGFR2, FOLH1, FOXO4, GABARAP, GABARAPL1, GAS6, GATA2, GCC2, GCNT3, GDF15, GLS, GNB5, GOLGA8A, GOLGA8B, GOLGA8H, GOLPH3L, GPATCH8,
GPNMB, GPX1, GPX4, GRAMD2B, GRN, GSN, GSTM3, GULP1, H1-2, H2AC25, H2AC6, H2BC5, H3-3B, HBP1, HDAC6, HERC6, HLA-B, HLA-DPA1, HLA-DQA1, HLA-DRA, HLA-DRB1, HLA-E, HLA-F, HOOK2, HOXA5,
HSD17B11, HTATIP2, IDS, IFI27, IFI44L, IFI6, IFIT1, IFITM1, IGBP1, IGFBP1, IGHM, IGKC, IGKV1-5, IRF9, IRS2, ISG15, ITGB4, ITM2A, JUP, KCNK1, KDELR3, KDM5B, KLF5, KLHL24, KRT20,
KRT23, L1CAM, LEFTY1, LGR5, LHPP, LIMS1, LINC00342, LOC399491, LXN, MAGED2, MAP2K5, MAPT, MECOM, MFAP5, MINDY1, MLPH, MT1E, MT1F, MT1X, MTMR11, MTSS1, MVP, MX1, MXI1, MYLK,
NAV2, NBPF10, NEAT1, NOTCH2NLA, NPC2, NREP, NRIP1, NTRK2, NUPR1, OAS1, ORAI3, P2RX4, PAN2, PAX8, PBXIP1, PCK1, PDCD4, PDE1A, PDZK1IP1, PEG3, PELI2, PIK3IP1, PILRB, PINK1, PKD1P1,
PLA2G2A, PLAC8, PLAGL1, PLCB4, PLPP2, PLPP3, PNMA2, PNRC1, PROM1, PSMB8, PTCH1, PTPRF, QPCT, QPRT, RAB40B, RABAC1, RABGAP1L, RALGDS, RAP1GAP, RARRES1, RASGRP1, RETREG1, RETREG2, RNASET2, ROBO1,
RSRP1, S100P, SAT1, SDC4, SECISBP2L, SELENOP, SEMA3C, SERPINB1, SERPINB9, SH3BGRL, SH3YL1, SIDT2, SLC11A2, SLC1A1, SLC26A2, SLC4A4, SLC7A11, SMAD3, SMPDL3A, SNHG32, SORBS3, SOX4, SOX9, SPATA20, SPINT1,
SPINT2, SQSTM1, SST, STXBP1, STXBP2, SULT1A1, SYNE2, SYT1, SYT17, TACC2, TARBP1, TCN1, TCTA, TM9SF3, TMC5, TMEM176B, TNFSF10, TPP1, TRIM2, TRIM8, TSC22D3, TSPAN8, TTC3, TUBA1A, TXNIP,
VAT1, VDAC1, VIM, VPS13B, WDR45, WFDC2, WIPI1, WWOX, YIPF6, YPEL5, ZMYND8, ZNF91, ZSCAN18

Decreased expression (177):
JMJD6, POLE3, PTPRK, CDC25A, DHCR7, ABCE1, ATAD2, SKP2, PARP2, KIF20A, ADGRL2, RRM1, KRT5, FOSL1, GPR37, PXMP2, TRIP13, DDX10, TK1, CKS1B, KRT81, GINS3, RGS4, MRTO4, ALDH1A3,
TPM4, FABP5, TUBB2A, S100A9, GRWD1, HK1, DHFR, HSPA8, EBP, RAD51, CDC6, RFC2, POLR3K, NOP56, CTNNAL1, TACC3, ELOVL5, PDLIM1, CDC42, PLK1, FEN1, CCNA2, HPRT1, ADM, DONSON,
GLIPR1, TMX1, TMEM97, MYBL2, MALL, CTPS1, MAL, PCNA, ATG3, BTG3, ARPC5L, CDC20, ME2, ID1, SUV39H1, CHEK1, UCHL3, ZWINT, AREG, ITGA6, OIP5, SRM, C1QBP, EFEMP1, RANBP1,
NCAPG, TIPIN, NR2F6, YME1L1, PPAT, PHLDA1, CDK1, CDCA3, CCNF, DTL, DNAJC9, MCM3, SCGB1D2, SERPINB2, EXO1, EIF4G1, CAV1, PNO1, KCTD12, NPY1R, TFRC, CCND2, WNT5A, SHCBP1, TIMELESS,
PSPH, USP10, CHEK2, SPC25, CHI3L1, PBK, TYMS, EIF1AX, AK4, YWHAE, GINS2, PAICS, CDC45, NME1, MCM4, RFC3, IPO5, NOP16, CALR, ENO1, PRKCH, BIRC5, HLA-DQB1, CSRP2, PPIF,
HSPD1, EXOSC4, EREG, DKK1, MCM2, EMP1, CSE1L, HAT1, MTHFD1, SORT1, SCGB2A2, PRIM1, MCM5, IFRD2, POLE2, UTP18, PLN, CSTA, TMEM158, CENPU, PEA15, VRK1, SMC2, CKS2, LOC100505650,
MELK, IGFBP2, C7, MAD2L1, AUTS2, S100A8, ODC1, LTF, UBE2C, RFC5, RAD51AP1, TUSC3, HBEGF, GINS1, DHX9, FST, VCAN, S100A2, TNC, IL1R2, MCM6, LSM1, CHN1, MCM10, BPHL,
CEMIP, AURKA
